Organism: Homo sapiens
Source: Enrichr library Disease Perturbations from GEO
Set type: genes differentially expressed in disease samples or models against controls
Resource: http://www.ncbi.nlm.nih.gov/geo/

Up-regulated or higher (243):
CFD, EIF1, RPS4X, RPS26, ZFP36, ATP5F1B, IL2RG, H2BC12L, CDK5RAP3, CALCOCO1, DGKD, LOC652493, CNN2, ARHGAP45, MT2A, RPS24, RPL22, MPEG1, CDC25B, HDC, SIGLEC10, IGK, RPL27, IGL, RPL24,
RPS28, RPS21, RPL32, RPS23, NCF1C, TCIRG1, SPON2, RPL38, CXXC1, NXF1, EEF1A1, RPL4, ICAM3, EIF3H, RAB24, TOMM7, UBA52, TUBA1B, GGA1, G0S2, ITM2C, HK1, LMO2, CD3E, BIN2,
EVL, MYD88, RPS16, FCN1, TYK2, FGR, PGGHG, RPL27A, SEPTIN9, SLC7A7, JUND, AMPD2, NCOA4, LYZ, RPS27, RPL37A, ACADVL, RPS13, GDI1, FAM156B, RPS15A, RPS17, RPL35A, TGFBI, RPS18,
FTH1P5, IER2, IFI30, GTF3A, PTDSS1, RPL6, BTN3A1, RPL21, IGLV2-11, C5AR1, SEMA4D, RPL11, RPL34, RPL7A, HLA-DMB, BAG6, RPL10, LDHB, GABBR1, PKD1P1, VCL, RPL23, PFDN5, MT-ND3, BTN3A2,
HK3, FGD2, NLRC5, MT-CO2, WASH2P, IGKV1OR2-108, TNFAIP2, PF4, CD300A, LILRB2, ABCA7, RPS11, NQO2, TCF7, F13A1, PLEKHO2, IER3, IGKV3D-15, GAA, STARD7, FAU, TMA7, TXNDC5, MICAL1, RPS3A,
RPL19, SASH3, RPL41, RPS29, RPL12, LRCH4, SCO2, CSK, RPS12, TPT1, TUBB1, ZYX, PILRB, TNFRSF1B, MT-ND4, NCF2, DUSP1, NOP53, TBC1D10C, PSMB9, RPS3, CXCL8, IRF8, MS4A1, TUBA1A,
HLA-DRA, RPL17, WAS, CTDSP2, TCL1A, PPBP, RPL23A, CYAT1, RPL26, PSAP, RCSD1, TBC1D14, FGD3, CD74, EEF1G, BTG2, DDX17, EEF1B2, SMAP2, TUBA1C, STAT6, LASP1, HBG2, GNLY, RPL10A,
RPL14, CD300LF, DPEP2, NBPF14, WASH3P, IGKV4-1, RPS6, RPL30, CXCL1, LY86, MAN2B1, HUWE1, RPSA, C1orf162, NACA, C4BPA, PLSCR3, CFP, FCMR, DENND4B, RPL9, DCAF6, IGKC, LINC00926, ITGB2-AS1,
DEDD2, RPS20, H2BC12, RGL2, MTCH1, NRGN, ANXA2, QARS, TMSB10, NBPF15, RPL39, LDLRAP1, EIF3K, PPIA, HLA-J, PKM, IFFO1, AGAP10P, CTSH, HVCN1, GNG11, FMNL1, EEF1A1P9, WARS1, RPL3,
ZDHHC7, IGHG2, RPL36A, MSN, IGLL3P, RPL35, ACTB, IGLV2-23, FOS, CYB561A3, NBPF11, HLA-A, ADA2, MYOM2, P2RX5, SIDT2, CD19, RPL8

Down-regulated or lower (357):
C12orf57, IFIT3, XPO6, RABAC1, BASP1, HLA-C, GZMK, CD2, YWHAZ, GNG10, GBP5, SEC24B, SKP1, SMDT1, FPR2, SACM1L, AQP9, VPS28, CRLF3, SUPT4H1, TRAC, GZMB, YWHAB, TSPO, IL32,
ANXA3, RPL29, SRGN, CDC42SE2, IFI16, MRFAP1L1, CD3D, PILRA, ABHD17A, CIB1, UBL5, GBP1, UBQLN2, TXN, PFN1, IRF1, SLC16A3, VAMP7, TREM1, GABARAP, TALDO1, MYL12B, GCA, S100P, HIF1A,
H2AC19, VBP1, ERH, PPP4C, CCNDBP1, SLC25A6, NKG7, MARCKS, TYMP, CD3G, NDUFA1, FFAR2, PROK2, RPL36AL, DDX6, ADD3, CAPNS1, OSBPL8, LITAF, BSG, MRFAP1, SDCBP, ALOX5AP, RNF13, SNHG8,
TMEM123, AGTRAP, GZMM, KCNJ2, GIMAP2, CYB5R4, CIAO2B, TMEM140, DENND5A, DAZAP2, CLEC4A, S100A11, NEAT1, OAZ2, ATP6AP2, BCL11B, GPSM3, SERINC1, DPM1, CYSTM1, QPCT, GZMH, HLA-DRB1, CDKN1B, MAP1LC3B,
RAN, COXFA4, HLA-DRB3, RAC2, RAB27A, SELL, PAIP2, SERINC3, DEFA3, HMGB2, OAZ1, KCNJ15, MORF4L1, KLRB1, NCF4, FCGR3A, TKT, TRAV20, HLA-B, POLR2J, H3-3B, ZNF217, ANXA6, RHOG, EEF2,
PPA1, BLOC1S2, ATP6V0B, VPS4B, EAPP, FPR1, PSMB3, PJA2, LBH, GBP2, CD37, UXT, CTSW, HBA1, CYTIP, DEK, HCAR3, MIF, RPL18AP3, TDP2, CD14, TMSB4X, PTPRC, TNFAIP8, LAPTM5,
LAMTOR4, GNB2, LTA4H, SNRPG, IFITM3, CKLF, GAPDH, ISCU, ENO1, EIF4A1, GYPC, CLIC1, TMEM176B, CXCR1, SLC25A37, GABARAPL2, TARP, YWHAQ, PTMA, LINC01002, TNFAIP6, LGALS1, IGF2R, NAMPT, CARD16,
CLEC2B, LINC01000, SUMO2, ID2, CAPZB, TMEM71, RPL36, CYBA, TYROBP, SF3B6, GIMAP4, ISG15, LMNB1, LY96, NEK7, PTENP1, SNRPB, HLA-DQA1, PSMB10, HEBP2, ALDOA, NINJ1, NRBF2, SLC2A14, GNAI2,
CD8A, LYRM1, PLP2, NPTN, ATP5F1D, CORO1A, HSPA6, KRT23, KLHL2, MMP9, CYP4F3, TNFSF10, RAB31, R3HDM4, B4GALT5, GZMA, MSRB1, PRDX5, LRRK2, PTP4A2, ATP5MK, PDCD10, LAPTM4A, KLRC1, PHB2,
CRBN, PSMC6, SUB1, CPPED1, GLRX, SPPL2A, HNRNPK, SRP14, TMEM176A, S100A12, HLA-DPA1, H2AZ1, EIF3CL, PRF1, ZFP36L2, TRBC1, HCST, S100A9, ACTG1, LYSMD2, ARF5, CYTOR, NAGK, FYB1, LBR,
NOP10, MBP, MSL2, FLOT2, ATP5PF, MAT2B, LY75, HSD17B11, GHITM, TRIM22, GMFG, LOC100505937, MNDA, PI3, GLIPR2, NIBAN1, PREX1, IFIT2, SHOC2, TRMT112, CFL1, BANF1, PSMB8, CHMP2A, RNF24,
COX6B1, ACSL1, S100A10, PPP3CA, ADM, PYCARD, PSMG2, TMBIM4, IFI6, IL6R, RNASE2, CXCR2, TNFSF13B, CHIC2, TM9SF2, FGFBP2, HLA-E, CMTM2, MYO1F, UBC, CRIP1, SLC2A3, MT-CO1, CST7, SH3BGRL3,
ACTN4, RAB5IF, PCNA, NMI, C6orf62, FTH1, RPS2, PRKAR1A, TMEM230, FTL, POLR2E, CHMP5, ATP5MC2, HCK, RAP1B, HLA-G, DYNLT1, IFITM2, IFITM1, SEC61G, KLF2, VNN2, GNG5, FCGR1BP, ATP6V0D1,
RNF149, TSEN34, RHOA, CAPZA2, LYN, EMP3, JTB, PPP1R18, RESF1, TMEM154, SELENOW, TXNIP, RNF145, FXYD5, SERPINB1, TMEM167B, FAM217B, COPE, IL7R, RPL13AP6, S100A6, MMADHC, BTG1, SNX6, CSTB,
TRAPPC1, CEBPD, SLC71A1, MGAM, H3P6, CCL5, EIF3E

Gene set: autism spectrum disorder DOID-0060041 human GSE25507 sample 1025
Study: GSE25507
